Organism: Homo sapiens
Source: Harmonizome dataset Carcinogenome Chemical Perturbation Carcinogenicity Signatures
Set type: small molecule perturbation
Association: gene-small molecule perturbation associations by differential expression of gene following small molecule perturbation
Measurement: gene expression by L1000 assay

Increased expression (31):
- NUDT9 (nudix hydrolase 9)
- ABCC5 (ATP binding cassette subfamily C member 5)
- SMARCD2 (SWI/SNF related BAF chromatin remodeling complex subunit D2)
- UBQLN2 (ubiquilin 2)
- RPP38 (ribonuclease P/MRP subunit p38)
- PNKP (polynucleotide kinase 3'-phosphatase)
- RRS1 (regulator of ribosome synthesis 1)
- ADAM10 (ADAM metallopeptidase domain 10)
- GSTZ1 (glutathione S-transferase zeta 1)
- PRKCH (protein kinase C eta)
- FCHO1 (FCH and mu domain containing endocytic adaptor 1)
- DENND2D (DENN domain containing 2D)
- TLR4 (toll like receptor 4)
- WDTC1 (WD and tetratricopeptide repeats 1)
- SSBP2 (single stranded DNA binding protein 2)
- MAGEA6 (MAGE family member A6)
- CHN1 (chimerin 1)
- ADAT1 (adenosine deaminase tRNA specific 1)
- DYNLT3 (dynein light chain Tctex-type 3)
- SCYL3 (SCY1 like pseudokinase 3)
- PIH1D1 (PIH1 domain containing 1)
- FZD1 (frizzled class receptor 1)
- POLE (DNA polymerase epsilon, catalytic subunit)
- PAFAH1B1 (platelet activating factor acetylhydrolase 1b regulatory subunit 1)
- PSMC5 (proteasome 26S subunit, ATPase 5)
- KLHL9 (kelch like family member 9)
- SLC1A5 (solute carrier family 1 member 5)
- CBR3 (carbonyl reductase 3)
- EXOC5 (exocyst complex component 5)
- JADE2 (jade family PHD finger 2)
- PTOV1 (PTOV1 extended AT-hook containing adaptor protein)

Decreased expression (23):
PCNA, CASP7, ABL1, PPP2R3C, LDHD, CDC20, ST6GALNAC2, CCNB2, DUSP6, GDF15, PKIG, TLCD3A, DNAJA3, GNAS, PECR, RFC2, OXA1L, NGRN, ERBB2, MBIP, MGRN1, SLC7A5, MAPK13

Set: CRCGN011_HEPG2_24H:B11
2,4-dichlorophenol 2.49 um perturbation at 24 h in HEPG2 (Carcinogenome)
